Organism: Homo sapiens
Source: Enrichr library L1000 Kinase and GPCR Perturbations
Set type: genes differentially expressed after knockdown, knockout, mutation or overexpression of the named gene
Resource: https://clue.io/

Up-regulated or higher (300):
CFAP43, OPN1SW, ZNF460, TDRD3, SPATA6L, OBSCN, CACNA1E, CACNA1C, IRGC, CSNK1E, PKD1, ZNF814, CRYAA, PKD2L2, SCRT1, PTPRS, PRO2964, CRTC1, PRKCE, ZNF506, HCG9, FBXO42, TCL6, UBASH3A, SAP30L,
DTNB, PBOV1, BCL2L10, GNAI1, VPS16, CDH20, TSC2, LRRC41, CHRND, ADCY10, XIAP, ERBB4, ARID4B, TNP2, MPHOSPH10, HOXD3, RAB8A, OTUD7B, FAM204A, STIM1, NEURL1, MYEF2, LDLRAD4, PPP2R5E, WDR46,
HES2, DBP, CFAP46, IL24, RALGAPA1, RALA, RAD21L1, E4F1, RORB, KLHL24, RANBP3, IFNA1, CLCN7, SHANK1, NELFA, GPR4, LOC400084, LRRC1, ACTR8, BAZ1B, CACNA1G, RPL13A, FBXL8, MC3R, KCNJ4,
TRPC3, MAP2K5, CNOT2, ZFP36, ALDH4A1, SLC26A1, RBM8A, ZPR1P1, SYT5, DHX34, OCLM, TMEM127, RFX1, RGS11, HS3ST3B1, PHF3, ZBTB17, SLITRK2, BAIAP2, USP34, WNK1, SMG6, SLC35F5, OMP, MKRN3,
GON4L, FSCN2, DNAJC4, BET1L, FETUB, ZNF749, ZKSCAN8, FLJ13224, OR2W1, TBX1, NBR2, EPB41L5, GLRA3, HS6ST1, NACA, NOP14-AS1, XYLB, ZNF254, CCDC40, ATRN, ST20, TAS2R10, AFDN, IL25, LOC389906,
SOX4, RPS6, LOC100507424, TRIM48, CEP135, NEUROG3, ARMCX4, PRX, XCR1, OR7E19P, MAP3K2, CDK6, HNF4A, SOX2, KDM3A, SOS2, KCNK13, RNF216, TAPT1, CEP104, AVPR1A, ZXDB, CEP164, MMP26, PIK3R2,
F2RL3, HOXD12, UBOX5, ZNF157, PIAS4, URB1, KIAA0319, HOXA11, EPM2A, STAT2, SLC24A2, PPP6R2, UBE3A, ADRA2C, ZNF770, MIP, WNT1, CNTN5, DNAJC16, RREB1, PARP3, ARMH3, GSTK1, TLL1, R3HDM1,
SBNO1, LY6G6E, RNF8, ADAM3A, GPLD1, GOLGB1, MAU2, CACNA1B, KDM4C, IRGQ, GPC1, H6PD, RAD52, ZNF154, PLA2R1, OR1G1, SLC24A1, PMCHL1, PKNOX1, STAMBPL1, SNHG20, AGAP2, OTUD4, TRAPPC9, GP5,
EXOSC1, PMFBP1, SAFB, MTSS2, DGKE, NR2C2, WRNIP1, GPR25, GRIP1, SLC9A3, PCDHB17P, PEX5, GNAT2, PDE6B, AGFG2, DUSP21, ZFYVE9, IFT54, CNGB1, CPLANE1, OTOF, PDE12, GUCY2D, FAM224A, CCN4,
ICE1, PRKCG, ZNF549, PLXNB1, CDADC1, RAB40A, UBR2, ZSCAN32, PTPN1, LINC00837, GPATCH8, TPT1, OR7C1, PAPOLG, FGF3, RASAL2, EPB41L4A-DT, FGF18, SRD5A3, TUBG2, RUNX1, LAMB4, NEU2, CNGA1, MRPS18C,
ARHGEF4, SCNN1D, ZHX2, HABP4, LOC100130331, HOXB8, C19orf73, SERGEF, TAS2R9, ARFRP1, ZNF80, MZF1, KIF25-AS1, LRRC37A4P, CFAP68, CDH8, SRP14, DOP1B, NOVA2, ZFTRAF1, ESRRB, LCOR, RPL4, IDUA, MCF2L2,
CHRNA4, CAMK4, MYO3A, NIPBL, ADAMTS8, ZNF556, MAGEB4, TRMT44, VIPR2, LPCAT3, NOL10, PBRM1, GALR2, GNRH1, PCDH11X, ZNF701, ZNF44, L2HGDH, SMAD6, STX6, OSGIN2, CDK5R1, TIGD6, PPP1R37, SPATA1

Down-regulated or lower (300):
ABCD2, ABCG4, ACAA2, ACADS, ACHE, ACLY, ACOT9, ACOX1, ACSL6, ACTG1, ADAM20, ADAM5, ADAMTS12, ADGRE3, ADRB1, AKAP6, ALK, ALLC, ALOXE3, AMHR2, ANAPC13, ANP32CP, AOC4P, ARSF, ASMTL-AS1,
ATAD3A, ATP6V0A2, ATXN3L, B3GALT1, B3GNT4, B4GALT2, BOP1, BTG4, BTN1A1, BTNL2, BUB1, C14ORF56, CAPZA2, CASR, CBL, CBX8, CCDC134, CCDC30, CCDC33, CCDC7, CCKAR, CCZ1, CD320, CDC25A, CDC25B,
CDC25C, CDKL2, CDKL5, CEACAM3, CEP15, CHAF1B, CHMP4A, CHRNA10, CHRNA6, CIB2, CLCN1, CMKLR1, CNGB3, COL4A3, CSE1L, CST8, CTC1, CTDNEP1, CYB561D2, CYP2F1, DELEC1, DHRS7B, DKFZP434A062, DOC2B, DOCK5,
DRD5, DRG1, DRP2, DYRK3, EDA2R, EEF1A1, EEF1G, EIF2B1, ERCC6L, ESS2, ETV3, FAIM2, FAM163A, FAM76A, FCN2, FDFT1, FEV, FGF5, FNDC4, FOS, FSHR, FSTL4, GART, GDAP1L1, GEMIN7,
GFM1, GFRA3, GGA3, GIN1, GLP1R, GMEB1, GP1BA, GPR50, GRIK2, GSN-AS1, GSTCD, GTPBP8, HECW1, HERC4, HMMR, HOXA3, HOXA4, HR, HSPA8, HSPB1, HTR1D, HTR5A, IFNA17, IFNA21, IFNA4,
IFNA7, IGF1R, IL1RAPL2, IL27RA, JMJD6, KCNAB3, KCND1, KCNJ5, KIF24, KIF5A, KIR2DL1, KIR2DL2, KIR2DS3, KLRG1, KPLCE, KRTAP4-7, LENEP, LGALS14, LINC00474, LINC02249, LOC100130741, LOC100131510, LOC100131825, LOC100507284, LOC730227,
LOC80054, LRTM1, MADCAM1, MAS1, MBD5, MED25, MGAT5, MIF, MOGAT2, MRPS16, MRPS7, MTHFD2, MTMR8, MYCBP, MYCNOS, NCR1, NEUROD4, NF2, NIPSNAP1, NOCT, NOS1, NOX3, NPRL2, NPY2R, NSUN7,
NUDT13, NUDT7, NUP155, NUP85, OPRM1, OR10C1, OR7C2, PAX3, PCBD1, PCDHA2, PCDHB1, PGAM1, PHLDB1, PIGB, PLD2, PLK4, PLS1, PNLIPRP1, POLR2C, POU6F1, PPIL2, PPP2R1B, PRDM5, PTGER3, PTPRJ,
PXN, QSER1, RAB27A, RAD54L2, RALB, RAX, RBBP7, RBFA, RECQL5, REEP2, REG1CP, RFC3, RGSL1, RND2, RNF185, RNGTT, RPA4, RPL13P5, RPL17, RPL23A, RPL27, RPL3, RPL30, RPL32, RPL35,
RPL37, RPL39, RPL41, RPL7A, RPLP0, RPLP1, RPS12, RPS13, RPS15A, RPS18, RPS19, RPS23, RPS24, RPS29, RPS3, RPS3A, RPS4X, RPSA, RRH, RRP1, RRP7A, S100A5, SDHD, SF3A1, SH2D2A,
SH3BP1, SHBG, SIGLEC5, SIGLEC7, SIRPB1, SLC1A6, SLC25A46, SLC39A9, SLC5A4, SLC66A1, STAB2, STAM2, STEAP1B, SUMO4, SUV39H1, SYDE1, SYNGR1, SYPL1, TAF1, TECTA, TFIP11, THOC5, TIMM9, TIPIN, TMCO1,
TMEM151B, TMPRSS15, TOP3A, TRGV5, TRPC7, TSPY1, TUB, TUBB6, UBE4A, ULBP1, URM1, USP22, USP29, VAPB, WDTC1, WNT10B, XRCC4, YIF1B, YY2, ZC3H7B, ZIC4, ZNF197, ZNF335, ZNF710, ZP2

Gene list: SCYL3 knockdown 96h MCF7
